Organism: Mus musculus
Source: Enrichr library HDSigDB Mouse 2021
Set type: gene signatures collected for Huntington's disease research
Resource: https://www.hdinhd.org/

Genes (42):
- Acot6 (acyl-CoA thioesterase 6)
- Rab24 (RAB24, member RAS oncogene family)
- Asl (argininosuccinate lyase)
- Acsl4 (acyl-CoA synthetase long-chain family member 4)
- Mark4 (MAP/microtubule affinity regulating kinase 4)
- Spr (sepiapterin reductase)
- Zfhx3 (zinc finger homeobox 3)
- Twf1 (twinfilin actin binding protein 1)
- Slc29a4 (solute carrier family 29 (nucleoside transporters), member 4)
- Mettl21a (methyltransferase 21A, HSPA lysine)
- Tal1 (T cell acute lymphocytic leukemia 1)
- Syp (synaptophysin)
- Cdca3 (cell division cycle associated 3)
- Cirbp (cold inducible RNA binding protein)
- Tpbg (trophoblast glycoprotein)
- Ndn (necdin, MAGE family member)
- Ggact (gamma-glutamylamine cyclotransferase)
- Tfcp2 (transcription factor CP2)
- Pcbd1 (pterin 4 alpha carbinolamine dehydratase/dimerization cofactor of hepatocyte nuclear factor 1 alpha (TCF1) 1)
- Rem2 (rad and gem related GTP binding protein 2)
- Ssr1 (signal sequence receptor, alpha)
- Atn1 (atrophin 1)
- Sfmbt2 (Scm-like with four mbt domains 2)
- Sord (sorbitol dehydrogenase)
- Zfhx4 (zinc finger homeodomain 4)
- Pcsk1n (proprotein convertase subtilisin/kexin type 1 inhibitor)
- Tmem59 (transmembrane protein 59)
- Pitpnc1 (phosphatidylinositol transfer protein, cytoplasmic 1)
- Csf2ra (colony stimulating factor 2 receptor, alpha, low-affinity (granulocyte-macrophage))
- Marcks (myristoylated alanine rich protein kinase C substrate)
- Rimklb (ribosomal modification protein rimK-like family member B)
- Spock1 (sparc/osteonectin, cwcv and kazal-like domains proteoglycan 1)
- Gng4 (guanine nucleotide binding protein (G protein), gamma 4)
- Abhd1 (abhydrolase domain containing 1)
- Acsl1 (acyl-CoA synthetase long-chain family member 1)
- Cidea (cell death-inducing DNA fragmentation factor, alpha subunit-like effector A)
- Psors1c2 (psoriasis susceptibility 1 candidate 2 (human))
- Pnck (pregnancy upregulated non-ubiquitously expressed CaM kinase)
- Wfdc12 (WAP four-disulfide core domain 12)
- Mark2 (MAP/microtubule affinity regulating kinase 2)
- Map1lc3a (microtubule-associated protein 1 light chain 3 alpha)
- Il13ra2 (interleukin 13 receptor, alpha 2)

Gene set: Genes Up-Regulated In Expression In Forebrain Of 11 Wk SCA1 Spinocerebellar Ataxia 1 Mice GSE2867
Study: GSE2867
